Gene set: BRD-A19500257_geldanamycin_HT29_6.0_h_10.0_um
Species: Homo sapiens
Database: Harmonizome dataset LINCS L1000 CMAP Signatures of Differentially Expressed Genes for Small Molecules
Set type: small molecule perturbation
Association: gene-small molecule associations by differential expression of gene following small molecule perturbation
Measurement: gene expression by L1000 assay

Increased expression (566):
WIF1, TES, IGLV3-19, MANF, CDKN1A, CREB3L2, SLC1A1, TIMP3, IRS2, GABARAPL1, FBP1, CRISPLD2, MS4A3, DAXX, CCPG1, CDKN1B, GNB5, PCP4, SARAF, PDIA6, TNFAIP6, HERPUD1, BIRC2, CD99, SPARC,
NKX3-1, BNIP3L, MTHFD2, ECHDC3, ANP32E, CDC42, TMEM97, CA2, SYNE1, CTR9, MLLT11, IBTK, KDM5A, SERPINH1, ALDH3A1, MFAP5, ABAT, GULP1, COL5A2, FAM114A1, MBNL2, HSPA1A, BEX4, MSLN, DPYSL2,
SEC13, DDIT3, LCN2, EXPH5, CRYZ, SERPINF1, GSTP1, RBKS, RARRES1, SCPEP1, MXRA5, MIS12, UGT2B15, EIF5A, IGLV2-23, MCOLN1, EGFL6, HMOX1, SRPRA, VAT1, SULT1A1, MXRA7, SNN, MAOA, GORASP2,
ETNPPL, NEB, ARF1, IDS, ELOVL5, CCNG2, SLC7A11, CD24, BIN1, PHGDH, COCH, EIF1AY, GATA3, SLC31A1, NDUFV1, SLC2A3, WARS1, CAST, CIB1, DNAJC12, MICB, GLRX, NIBAN1, LPCAT1, EPRS1,
IDH2, GOT1, SH3YL1, TXNDC15, IFI30, GARS1, SERINC3, MYDGF, IGHA1, USO1, XPOT, WDTC1, RAB11FIP1, CTBS, TPD52L2, CAPG, TNFSF10, HSP90B1, CRIP1, NHERF1, GSTA1, IER5, PAPSS2, NEU1, HTATIP2,
SRPRB, ARL6IP5, PSAP, MAPRE2, TBPL1, OPTN, RPS4Y1, AKR1C3, PDIA4, EFEMP1, ALOX5AP, AKR1C1, DNAJB1, STATH, CDK5RAP3, BLNK, SEC24D, TSPAN4, FKBP2, FXR1, ERP44, NEBL, TSPAN13, GLS, OSR2,
SRP19, DLK1, LAPTM5, GSTO1, CD14, CPS1, IGKC, TM9SF2, PCSK5, LITAF, DES, SPR, ADA, NRIP1, AQP3, GADD45B, MB, C3, FADS3, CLU, DSTN, TNNT1, S100A14, HSPA2, FAM13A,
RAB29, FAM117A, ATP6V0E2, TSC22D3, NXT2, SAT1, COL1A1, SLC39A14, CES1, ASNS, TALDO1, HOXB2, CYB561, PLAC8, EDEM1, PRSS8, SPCS3, SCGB2A1, IL6ST, APOD, KDM5D, SLC31A2, IGHD, TSPYL5, SFRP4,
CSRP2, PIK3C2A, MUC5B, CALD1, LGALS1, STX1A, DNAJB9, MAN2A1, SSR3, HSP90AA1, ARMCX3, RHOBTB3, VAMP7, CDKN1C, PPIB, UFM1, BAD, WFS1, FYN, MX1, UBE2B, UGDH, WIPI1, DCN, SLC33A1,
CALCOCO2, MICAL2, PCK2, CTSZ, TARS1, KRT18, PALLD, TMEM45A, KDELR2, PDXK, TMEM39A, CLIP1, SLPI, DNAJB2, PLA2G15, MORF4L2, TMEM214, FN1, RRAS2, CPM, GFPT1, SGK1, S100P, RRBP1, SOAT1,
SLC7A5, IGHM, TFPI, SERP1, TMEM41B, AHSA1, PARK7, ABHD4, ZNF423, PRTN3, IGKV1-5, TTN, IFI27, IGLJ3, HNMT, EIF4EBP1, CACYBP, UCP2, MAP1LC3B, TPD52, STT3A, ARID4B, PLD3, RIOK3, CYBB,
PRDX1, IDI1, IFI44L, ISG20, GUSBP11, MAGT1, PMP22, XBP1, CHPT1, ASMTL, PBXIP1, RGS10, CST3, CLDN10, CBS, GNAI2, ELANE, BET1, SRGN, SEC61G, BAG3, TRAM1, CXCL10, IFI6, EVI2B,
PEG3, VCAM1, DNAJA1, NCOA3, SDC2, NANS, SEC61B, TNNC1, C1S, ANG, RBM47, SAR1B, GNS, CARS1, ACSF2, GJA1, ROGDI, METRN, FZD2, TUFT1, ACLY, IGL, EGFR, DOCK4, SEPHS2,
PDIA3, MSMB, PON3, SEC63, 1060P11.3, DHDDS, IFIT1, STIP1, CDK2AP2, HDLBP, LAMP2, HLA-DQB1, PRDX4, SEC62, HSPD1, BASP1, LZTFL1, MARS1, HSPA6, SEC23B, VAMP1, DDX3Y, CDH1, SPINT2, POU2AF1,
COPB2, SH3BGR, CP, IFITM3, JCHAIN, NEAT1, PIR, SLC6A14, CAPN6, GOLPH3L, CYP1B1, PDIA5, KDELR3, ADCY9, PCSK1N, PDE4B, SLC35A2, KCTD5, IGLL3P, OAT, LIPA, TM9SF3, DEFB1, SLC16A4, IGKV4-1,
SIK1, YPEL5, FKBP1B, AMDHD2, CITED2, MZB1, EIF2AK3, CD163, ACSL3, AOX1, L1CAM, NUCB2, SEC22B, HNRNPH1, ATP6V1G1, LXN, IGKV3-20, GABRP, UAP1, HSPA13, STXBP1, DKK3, DNAJC3, RABAC1, SLC1A4,
COL15A1, P4HB, PGGHG, DNAJC6, SDF2L1, SEC61A1, DERL2, LYZ, WDR47, DDIT4, AKAP12, TMED7, ATP6AP2, TRAK2, VIM, LPIN1, COPB1, CLIC4, CD81, CYB5R1, SLC27A2, TUBA1A, CKAP4, CALU, NUPR1,
JMJD6, BLVRA, TCTA, AKR1B1, HSPH1, GOLT1B, TOB1, ARL1, SLC35B1, HSPA5, AARS1, ACOT7, DEPP1, ME1, AGR2, CYTIP, HSPB1, GOLGB1, SRP54, KRT13, STOM, ISLR, SSR4, AKR1C2, SEC31A,
PTP4A1, COBLL1, OSBPL8, RTN3, ANXA6, ALDH1A1, HSPA8, RNASE4, NOSIP, TVP23B, PGM3, ARHGAP29, LTF, HSPE1, TGM2, FOXO4, HECA, CDK19, FKBP14, MXI1, CALR, FADS1, GCLM, SFN, CFD,
DNAJB4, MLF1, SLC3A2, DNAJC10, CHST15, CRELD2, TGFBI, COL5A1, MAGED1, NTRK2, IGFBP2, OLR1, PRKCD, ACBD3, LRRC59, RPL27A, ARFGAP3, ARCN1, DKK1, THBS2, PFN2, SLC39A8, SCGB1A1, EIF4EBP2, RGS1,
IGFBP5, HLA-DQA1, STK3, FLNA, TPD52L1, CD55, SFTPB, P4HA2, CYFIP2, SEL1L, RAD9A, HEBP1, SLC16A7, DSP, DNAJC1, HYOU1, CALM1, HSPA4L, CETN2, PDE4DIP, ALDOC, SEC24A, CHORDC1, PLPP3, MKNK2,
H1-2, SIGIRR, FKBP11, CTSH, OLFM4, CASP7, BRD3OS, HPRT1, FNDC3A, TMED2, ERAP1, CTSV, HSP90AB1, NT5DC2, PLOD1, LAMTOR3, EVI2A, MICAL1, FICD, LGMN, TSPYL2, ELL2, NFE2L1, TSPAN31, PGC,
SNAP23, SLC2A10, KRT19, HMGCS1, IGLV1-40, ARPP19, ARF4, HOPX, SSR1, H1-0, NUDT9, S100A11, CANX, RPN2, CCND3, MKRN1

Decreased expression (329):
A2M, ABCC3, ADAMTS1, ADCK2, ADORA2B, AHNAK, AK4, AKR1B10, ALB, ALDH1A3, ANKRD10, ANXA10, AREG, ARHGDIA, ARMCX2, ATF5, ATP10B, ATP2B4, AZGP1, BAZ1A, BBLN, BCL11A, BEX1, BIRC3, BMP4,
C2CD2, C2CD5, CA12, CAPRIN1, CARD10, CAV1, CCDC85B, CCL20, CCND1, CCND2, CD200, CD36, CD40, CD44, CD8A, CD9, CDC42BPA, CDH11, CDH2, CDH6, CEACAM1, CELF2, CEP15, CFI, CHERP,
CLC, COL1A2, CPA3, CPE, CPT1A, CSPG5, CST7, CTSO, CTSW, CXADR, CXCL1, CXCL11, CXCL12, CXCL14, CXCL8, CYP2J2, CYP3A5, CYP4B1, DCX, DENND2D, DPH2, DUSP4, DUSP6, E2F5, EFNB2,
EGR3, EHD3, EIF4A1, EIF5, ELOVL2, EMG1, EMP2, ENAH, EPHA2, EPS8, ERAP2, EREG, ESR1, ETS2, F2RL1, FABP1, FABP4, FABP5, FANCL, FASN, FERMT1, FGF13, FGFR3, FGFR4, FOSB,
FOSL1, FPGS, FRZB, FST, GAL, GATA2, GATM, GOLGA8A, GOLGA8B, GPM6A, GPM6B, GPR171, GPX2, GREM1, GSTM3, GUCY1A1, GUCY1B1, GZMB, H4C3, HAL, HAS2, HBB, HES1, HMGCS2, HOMER1,
HOXC6, HSPG2, ID4, IDO1, IER3, IFITM1, IL13RA2, IL1R2, IMPDH2, INPP1, ITGA6, ITGB5, JADE2, JAG1, JAM2, JUNB, KANK1, KCNMA1, KEAP1, KLF4, KLHL23, KLK10, KLK11, KLK7, KPNB1,
KRAS, KRT17, KYAT3, LAMA4, LAMC1, LAPTM4B, LBP, LDLR, LGALS3, LMNA, LOC100505650, LPL, LRIG1, MAFF, MAGEA3, MAN1A1, MARCKSL1, MECOM, MET, MFAP2, MGLL, MGP, MMD, MMP12, MMP3,
MMP7, MREG, MRPL15, MSRA, MT1G, MT1H, MT1HL1, MT1X, MTA1, MYB, MYC, MYO5C, NACC2, NAV3, NCAM1, NDN, NFIB, NGRN, NID1, NMU, NOP16, NOP56, NREP, NRN1, NT5E,
NUP85, NXT1, OPN3, OSBPL10, PEA15, PEG10, PHLDA1, PIP, PLAGL1, PLAT, PLBD1, PLCG2, PLK1, PLK2, PODXL, POLE2, PON2, PPARG, PPIF, PPRC1, PRKAR2B, PRKCB, PROM1, PRSS21, PRSS3,
PTGDS, PTGIS, PTGS2, PTN, PTPRZ1, PWP1, PXDN, RBMS1, RBP1, RCN1, REC8, REEP1, RELN, RGS5, RND3, RPS11, RPS6KA1, RRS1, RTP4, RUNX3, RXYLT1, S100A12, S100A2, S100A7, S100A8,
SATB2, SCARB2, SCG2, SCGB2A2, SCO2, SELENOP, SERPINA5, SERPINB5, SFRP1, SGCE, SLC12A2, SLC24A3, SLC35F2, SLCO4A1, SMAD1, SMAD3, SMAGP, SMYD2, SNAI2, SOX11, SOX4, SPINK1, SPON2, SPRR1A, SPRY2,
SPRY4, SRPX, STMN1, SULF1, SYNCRIP, TAGLN2, TCFL5, TCIM, TDO2, TFAP2B, TFF1, TFF3, TFPI2, TFRC, TGFB1, TGFBR2, THBD, THY1, TIPARP, TKT, TKTL1, TLCD3A, TLE1, TMEM158, TMT1A,
TNC, TOR1A, TOX3, TP53I3, TPSAB1, TPSB2, TRIB2, TSC22D2, TSEN2, TSPAN12, TSPAN8, TUBB2A, TUBB2B, TXNDC9, TYRP1, UBE2E3, USP1, VCL, VSNL1, VTCN1, VWF, WASF1, WFDC1, XIST, ZBTB20,
ZEB2, ZFP36L1, ZFP36L2, ZNF91
